Silenced gene: RRM1
Species: Homo sapiens
Database: CM4AI KOLF21J CRISPRi Gene Perturbation Atlas, Harmonizome

Up-regulated genes (198):
ABCA8, ABHD15, ACKR1, ADAD1, ADAMTSL5, ADARB1, ADRA1B, AGPAT4, AKR1C2, ALX4, ANKRD2, ANXA10, APLP2, APOL1, ARHGAP29, ATP13A5, ATP6V1A, BIVM, BRDT, BSX, C10orf105, C15orf62, C1orf105, C8orf90, CACNA2D4,
CASD1, CATSPERQ, CBX8, CCDC27, CCL17, CCL19, CCNI2, CD14, CD52, CDHR5, CELF6, CFHR1, CFHR4, CHCHD1, CHCT1, CHI3L2, CIBAR2, CIMIP2B, CLCN3, CLEC1B, CLEC20A, CMA1, COQ6, CPA5, CRIPTO3,
CSNK1A1, CSTL1, CTAGE9, CTSE, CTXND2, CYLC2, CYP21A2, CYP2E1, DCAF4L1, DDC, DGAT2, DHRS9, DMBX1, DOK2, DYDC1, ERAP2, ESX1, FANCL, FMO1, FSTL4, GADL1, GATA1, GLRA2, GPR85, GPRC5D,
H3-5, HAUS1, HES5, HHIPL2, HMGCS2, HTR2A, IFT43, IL18R1, IL31RA, IL36R, IRF8, ITGB3BP, KIF21A, KLHL41, KRT3, LAX1, LCA5L, LDLR, LEFTY1, LOC124900192, LOC124904942, LONRF3, LPAR1, LRCH4, LRRC49,
LVRN, LY6K, MAP3K14, MDFIC2, MKRN3, MLXIPL, MRLN, MS4A5, MYH13, NEUROG3, NFAM1, NFIC, NFKB2, NHEJ1, NOTCH2NLB, NPY2R, NXPE2, ODAPH, ODF1, OPRM1, OR13C3, OR14J1, OR2L2, OR52E8, OR52H1,
OR5B2, OTUD6A, PABPC1L2B, PATE4, PCDHB1, PCDHGA7, PCDHGB5, PECAM1, PENK, PKD2L1, PLA2G4E, PLG, PMCH, PNMA6F, POLD3, PRDM12, PRMT7, PRR33, PSG8, PSMA8, RASGRP1, RBM38, RHOJ, RNF17, RNF222,
ROS1, RSPH10B2, RTL9, SBK3, SCN10A, SCN2B, SDR9C7, SIGLEC15, SIX3, SLC22A13, SLC22A16, SLC30A2, SLC30A4, SLC34A1, SLC37A2, SMCO3, SMIM34, SMIM35, SMIM9, SOX14, SPDYE11, SRD5A2, SRGN, STING1, STK31,
STRC, TAC3, TARS3, TAS2R4, TAS2R46, TBATA, TCAF2, TCP11X2, TFG, TIFA, TLDC2, TMEM235, TMEM259, TMEM86B, TMIGD1, TMPRSS11A, TRPC7, TRPV2, TTC27, WNT10A, ZDHHC9, ZEB2, ZIM2
